Osteoclast Interacting Runx1 5-Hydroxymethylcytosine GSE104828 1
Mus musculus, Enrichr library RNAseq Automatic GEO Signatures Mouse

Study: GSE104828
Set type: genes differentially expressed between conditions of a GEO RNA-seq study

Up-regulated or higher (250):
4921528I07Rik, A930003A15Rik, Acod1, Adgrb2, Adgrg6, Adgrl2, Adora2a, Aldh3b2, Amd1, Amd2, Ankrd35, Arhgap27, Arhgap4, Asb2, Ascl2, Atp6v0c-ps2, Batf, Bbx, Bcl2a1a, Bcl2a1d, Bcl3, Bclaf3, Birc3, Cacna1g, Casp4,
Ccdc50, Ccdc50-ps, Ccl3, Ccl5, Ccr5, Cd19, Cd209f, Cd209g, Cd244a, Cd300e, Cd55, Cd55b, Cd5l, Cd6, Cd69, Cd72, Cd79b, Cep83, Cfb, Cited1, Clec2g, Col18a1, Csf3, Cyfip1, D630003M21Rik,
Denr, Derl3, Dgkh, Dhx58, Dtx2, Ell2, Eml2, Eno1b, Fcgr1, Fcmr, Fgl2, Flvcr2, Fpr1, Gbp6, Gcn1, Gfi1b, Gfpt1, Gipr, Glo1-ps, Glrx, Gm10036, Gm10709, Gm11224, Gm11868, Gm12586,
Gm13123, Gm13841, Gm14292, Gm14862, GM20388, Gm20493, GM28048, Gm3375, Gm3555, Gm5150, Gm5900, Gm5921, Gm6882, Gm7496, Gm7804, Gm7887, Gm8210, Gm8615, Gm8730, Gm9625, Gpd2, Gpr152, Gpr31b, Gpr85, Gramd1a,
Gsap, H2-DMb2, H2-Q2, H2-T10, H2-T13, Hcfc2, Hck, Heg1, Helz2, Herc6, Herpud1, Hivep2, Hmga1b, Cpd, Icam1, Ift57, Igf2bp2, Ighv11-2, Igkc, Igkv14-126, Iglc2, Igtp, Il10, Il2ra, Irf7,
Isg15, Itga5, Itga9, Itgal, Itpr3, Jrk, Kcna2, Kcnk12, Kctd12, Klra2, Kremen1, Krt222, Lama3, Lamp3, Lancl3, Lcn2, Lcp2, Lrrc25, Ltb, Lyn, Manea, Mdn1, Megf10, Mmp9, Morc4,
Ms4a4a, Ms4a4c, Ms4a4d, Ms4a6c, Ms4a6d, Mybbp1a, Mzb1, Nap1l2, Ndrg1, Nfkbia, Nfkbiz, Nhs, Oasl1, Parp10, Pax5, Phf6, Phlda1, Phtf2, Piga, Pim2, Pitpnc1, Ppfia3, Ppp2r1b, Pprc1, Prickle1,
Psme2, Ptges, Rac2, Rap1gap2, Rapgef2, Rapgef5, Raver2, Rgl1, Rims3, Rnps1-ps, RP24-176A1.3, Rpl3-ps1, Rpl34-ps1, Rpl34-ps2, Rps18-ps3, Rps18-ps5, Rps18-ps6, Rps2-ps10, Rsad2, Ryr2, Saa3, Sema4c, Senp6, Sla, Serp1,
Spic, Sez6l2, Shisa3, Sipa1l1, Slamf9, Slc25a10, Slc31a2, Slc35g1, Slc39a4, Slco3a1, Smyd5, Sod2, Sox5, Sp6, Spocd1, St3gal1, St7, St8sia6, Stk40, Suco, Syt7, Tagap, Tex30, Tmc3, Tmem134,
Tmem176a, Tmem63c, Tnf, Tnip3, Traf1, Trim30d, Trp53rka, Ugt1a1, Ugt1a6a, Ugt1a6b, Urah, Usp18, Usp24, Ust, Uts2b, Vasp, Vav1, Xaf1, Xcr1, Xylt2, Zbp1, Zc3h12a, Zc3h12c, Zfp811, Zfp821

Down-regulated or lower (250):
Mxi1, S1pr1, Hacd4, Itgax, Rpl3, Cd84, Tmem71, Trav13-4-dv7, Tmem144, Gpnmb, Alcam, Lat2, Emb, Gm15526, Pon2, Tmt1a, Otulinl, Spaca9, Kif3a, Btg1, Rnasel, Tmem140, Zfp984, Dock1, Rnf150,
Fcgr3, Sulf2, Mfhas1, Man1c1, Srgn, Reps2, Pacc1, Naip5, Pcyt1a, Rcbtb2, Dpp7, Mafb, Hal, BC021767, Gask1b, Tmem65, Plxnc1, Rps18, H3c14, Cxcr4, Gla, Nedd4l, Mettl27, Psmd8, Ptprs,
Ptms, C2cd2l, Wdr91, Cd200r4, Rasgrp3, Scpep1, Gas2l3, Isoc2b, Asb10, Selenop, Mgat5, Ldlrad4, Tecpr1, Cfh, Pmp22, Rasgef1a, Nr1d2, Egr2, Fuca2, Niban1, Rnf128, C1qtnf12, Ndst1, Ptpra, Nek6,
Speg, Slc27a6, Mical1, Ninj1, Mmp12, Cadm1, Cd68, Rps2, Creg2, Aldh2, Hexb, Arl11, Ndufa7, Pnrc1, Phactr2, Dapk1, Rpl29, Iqgap2, Glul, Rpl34, Mindy2, Mcub, Enpp1, Rgs2, H2-T23,
Bhlhe41, Vamp3, Tmsb15b1, Dbp, Zfp36l2, Sort1, Mmp19, Gcnt1, Man2a2, Atp6v0c, Plxdc2, Tef, Atp6v0d2, Rnf144b, Dusp7, Cebpa, Trav14-3, Pdcd4, Tec, Anxa3, Ly86, Rasa3, Trf, Ccng2, Gas6,
Eef2k, Glcci1, Gyg1, Apbb2, Acss1, Fbl-ps2, Tmem154, Trim47, H2-DMb1, Slc7a15, Oxct1, Mamdc2, Scarb1, Aopep, Tmem273, Tmem37, Klc4, Lmo2, Comt, Lair1, Dnase2a, Colgalt1, Tsc22d3, Idh1, Kif5c,
Gm16867, Hvcn1, Alas1, Rusc2, Mfsd6, Ttyh2, Rab19, Syngr1, Cd9, Ifi30, Fzd7, Stom, Gm20056, Lrp12, Galnt10, Trim16, Tle3, Jup, Abhd14b, Gpr176, Trem2, Gm29397, Rpl11, B3gnt3, Pnpla7,
Niban2, Rragc, Itgb5, Rora, Arhgap6, Gm42791, St6gal1, Acox3, Plxdc1, Hfe, Igf1, Guca1a, Il6st, Slc9a4, Camk1, Abcg3, Lhfpl2, Hpse, Cd28, Arl4c, Chn2, Nrp1, Gnpda1, Hmga1, Rell1,
H2-T22, Paqr7, Rplp0, Timp2, Clec7a, Arhgap22, Lgals3, Rgs10, Ctsf, Ctss, Adi1, Stx3, Stxbp5, St8sia4, Rps7-ps3, Rtn4rl1, Msrb1, Mfge8, Gng2, Mknk2, Peli2, Tmod1, Rxra, Zbtb38, Zfp97,
Emp1, Furin, Angptl2, Cerk, Abhd4, Arhgap19, Fabp5, Dbi, Crat, Baiap2, Large1, Ubl3, Ephx1, Acadl, Trp53inp1, Cgnl1, Sidt2, Mxd4, Sgsh, Lsp1, Vegfa, Rap2a, Irf2bp2, Acaa2, Trav14d-3-dv8
